Organism: Rattus norvegicus
Source: Enrichr library TG GATES 2020
Set type: genes differentially expressed in rat or human cells and tissues after a compound
Resource: https://toxico.nibiohn.go.jp/english/

Genes (133):
Pxmp4, Spc25, Trib1, Aurkb, Alas1, Depdc1, R3hdm2, Rcan1, Cyp3a9, Kif23, Blm, Id3, Golm1, Cenpi, Cks2, Ccnf, Kif11, Grem2, Ezh2, Rtp3, Pclaf, Stil, Nfkbiz, Ccnb2, Cenpq,
Mafb, Sgk1, Jun, Slc2a5, Tk1, Gsta3, Krt87, Fzd4, Aspm, Ccnl2, Slco1a4, Dipk2a, Ccnb1, Tcf19, Ndc1, Pttg1, Tp53inp1, Ube2t, Nr0b2, Mid1ip1, LOC102553917, Nrep, Abcc3, Macrod1, Cyfip2,
Cebpz, Kif22, Top2a, Zwint, Birc5, Fbxo46, Cdk1, Cenpf, Enc1, Stac3, Proser2, Psma1, E2f8, Fabp2, Ugt2b34l1, RT1-CE16, Cyp3a23-3a1, Ncapd2, Ccna2, Ska1, Vgll4, Nusap1, Kif16b, Shcbp1, Tubb6,
Cidea, Hs6st1, Ip6k2, Abcb1a, Mfsd2a, Cmtm6, Cryl1, Gpt, Cenpn, Melk, Pla2g12a, Mki67, Zfp354a, Crem, Gins4, Fundc2, Cdc20, Cdkn3, Tram1, Dusp1, Dut, B4galt5, Klf15, Cdca5l1, Smc2,
Tgif1, Rapgef4, Slc22a8, Ugt2b1, Slc43a1, Fancd2, Mms22l, Knstrn, Aldh1a7, Inhbe, Gsr, Nfil3, ZFP750, Axin2, Cenpw, Kif20a, Kif20b, Cish, Acot4, Inhba, Dlgap5, GM4961, Nucb2, Aldh1a1, Trim59,
Xrcc2, Hmmr, Polg, Rfc4, Ca3, Caprin1, H2ax, Lox

Set: 24hr griseofulvin
